HAP1
Homo sapiens, Harmonizome dataset CM4AI KOLF21J CRISPRi Gene Perturbation Atlas

huntingtin-associated protein 1. Huntington's disease (HD), a neurodegenerative disorder characterized by loss of striatal neurons, is caused by an expansion of a polyglutamine tract in the HD protein huntingtin. This gene encodes a protein that interacts with huntingtin, with two cytoskeletal proteins (dynactin and pericentriolar autoantigen protein 1), and with a hepatocyte growth factor-regulated tyrosine kinase substrate. The interactions with cytoskeletal proteins and a kinase substrate suggest a role for this protein in vesicular trafficking or organelle transport. Several alternatively spliced transcript variants encoding different isoforms have been described for this gene. [provided by RefSeq, Jul 2008] (NCBI Entrez Gene Database, 9001)

Set type: gene perturbation
Association: gene-gene perturbation associations by differential expression of gene A following perturbation of gene B
Measurement: gene expression by RNA-seq

Increased expression (231):
OR2A12, FLRT3, MYBPC1, SPATA3, LPIN3, TMPRSS7, ENKUR, C1QL3, TNNI1, QNG1, C6orf118, NBPF8, MAGEA6, HEATR9, PLEK2, MMP19, CXorf65, LRRC56, TPSD1, RFPL2, P2RX7, LAMB4, MPZ, ADGRG1, WNT4,
RNF39, NUTM2F, CPLX1, CACNA1I, SDR9C7, SLFN11, ADGRE1, MS4A6E, GPR21, ALB, ZNF99, MYBPHL, SRPX2, OR2A25, BPIFA2, DNM1L, HHEX, SLC46A2, MYOM3, MYCT1, SIGLEC5, LYVE1, TNFRSF9, NCOR2, OR10A2,
RIMBP2, UPB1, HES7, HGF, PCDHB6, PON1, CELA3A, SYDE1, PLIN1, KLRK1, PTGFR, WASL-DT, SQOR, GIPC3, DDC, TAS2R60, ALX3, CFAP97, TAF9B, PCP4L1, ARMCX5-GPRASP2, CCDC9B, FAM237B, CPHXL2, CIMAP1D,
INSYN1, SMIM45, C20orf204, H2AC19, ACP4, CCDC197, ODAPH, SPDYE9, GAPT, C15orf62, ABCA8, EPCIP, SLC45A2, SCIMP, AWAT2, THOC3, PTP4A1, FCER2, MAG, PCDHA8, CDKN2A, S100G, OVOL1, GATA2, OR7D2,
SLC22A8, PRDM7, LTF, LRRC72, FAM131C, SAA4, RGS21, ATP13A5, RTN4RL1, GP1BB, PCDHGB2, KCNA1, LRRC46, CAPSL, PLCG2, EFCAB9, CTAGE1, ADCY4, KRT17, TRPM5, COL22A1, CASQ1, CHRM4, PRSS55, SPRN,
WNT7B, ZNF479, NXF2B, PRM1, GML, PRDM9, IGF2, C8G, ZC3H12D, F13B, CITED1, DND1, UBXN10, TEX19, LYL1, GOLGA6B, ADAM7, SEL1L2, HPX, LAIR1, NIPAL4, RGS8, CDH10, PGR, CACNG1,
OR56A3, GALNTL5, CNDP1, PRSS21, EBI3, SLC36A3, RASGRF1, ANXA2R, GYS2, HMX3, PRR29, IL17REL, OR1L8, CRH, TTLL2, LGR5, RFX6, PTGS2, GALR3, OR51A4, TSSK1B, ASCL1, NLRP5, CHRDL2, ZNF831,
ZSCAN2, C10orf90, FKBP1C, LY6G5C, CIB4, C5orf46, IRX5, PITX1, CD38, FIZ1, MAP7D2, FEZ2, BCL2L14, SULT1A1, ZNF792, USP9X, HTR1F, RGS7, MAP3K19, TEKTIP1, RCSD1, TTC29, LPCAT3, WNK4, JADE1,
YIPF1, SPG7, IGF2R, EOLA2, MSRB1, E2F5, TUBB2B, TIMM29, STON1, CCDC154, NELL1, RBM19, NOP14, DDHD1, NYNRIN, SLC10A7, ACSS3, DLST, LUC7L2, TNIK, CEP131, INA, DNAH5, RAB34, OMD,
SPIN2A, ERVMER34-1, TOR1AIP2, ATF2, SF3B3, ABHD12

Decreased expression (112):
ZNF843, FDXACB1, ARL8A, TRPC6, HMGB1, NCMAP, CATSPERD, WSCD2, GFY, FICD, LINGO1, WDR55, ZSCAN22, GTF2I, PDGFD, DUSP7, GRIK3, FZD7, DNTTIP2, KCNH3, IGSF23, GNAT2, SERTAD4, ZNF436, ANGPT4,
STKLD1, NECAB1, PGA5, AADACL3, DCUN1D5, STAC2, MEI1, BCL7A, XKRX, SLC25A4, MGST3, CMTM2, HELB, C2orf72, MUC19, TENT5D, EFCAB3, SPOP, UHRF2, NOX1, IFT70B, GPHA2, OGFRL1, IRF2-DT, FAM240C,
TTYH2, TTC22, FBXO30, PKIG, ANP32B, EBF3, ICMT, CPXM1, RSAD2, DNAAF8, SMYD5, HSPD1, FZD4, STARD13, SLC31A1, SPEG, SHANK3, KYAT3, TIPE3, PHKG1, ACADL, PDCL2, EMP2, SUMO2, FKTN,
DLEU7, EXOC3, EIF2B1, AMBP, NDUFA6, CNTD1, AKAP19, GOT2, TRMT112, SHPRH, UGCG, KDM4D, KDM7A, ZNF586, GRID1, SPRYD3, PRPF40B, NEU1, PKD1, RABL2B, AKAP10, KLHL4, ARHGAP45, CACNB3, MPC2,
YOD1, TIMM10, ADNP, PHIP, CBLB, MCM10, CATSPER2, RAC3, SLC6A11, VASH1, SNRPD2, CCDC28B
